Silenced gene: TMEM139
Species: Homo sapiens
Database: CM4AI KOLF21J CRISPRi Gene Perturbation Atlas, Harmonizome

Up-regulated genes (300):
ZC3HC1, CELA2B, ABCA13, FAM178B, LOC107986837, ADPRHL1, MS4A13, NUDT19, LAMP3, ZNF726, PRR22, LHX1, HAUS6, XKR7, CSPG5, CD53, PIK3R6, SLC22A9, CFAP99, PEAK3, GAL3ST2, TMPPE, C9orf57, C17orf113, GARS1,
ATOH7, AWAT1, PCDHB12, NT5DC4, CFAP52, DNAH2, GNRHR, CDH17, MARCHF3, MRO, PTPRN2, GLDN, INHBA, TOMM20L, NPBWR1, INSL3, OASL, INSL6, HTR3E, FAM90A1, ZEB2, OMA1, PFKFB1, C10orf53, ZNF285,
MBLAC1, CD247, LAMTOR1, IL5, TNFSF13, LCP1, TMSB10, GPR75, PTGS2, GPR150, CRYGS, C9orf152, PTPRQ, CYBB, GREM2, NIPSNAP3B, AKAP8, SACK1A, TMEM176B, RNF112, OR2A7, SPINK14, ABCB9, VSTM2B, RSPO1,
CMPK2, TYMP, DQX1, AQP5, SMIM38, HPGDS, IFIT1, SHC4, RLN1, DYNC2H1, DAND5, GOLGA8S, SFMBT2, MGAT4D, ZMYND10, CBLIF, OR2A5, FGF9, SMIM36, SELENOV, ADAMTS9, TMC2, KCP, LYST, MAN2A2,
SPMIP9, PDLIM3, RASL11A, GLYCTK, OXT, ARMC1, RBM44, CABP7, CACNA1F, CTU2, BRDT, WIF1, AMDHD1, DSG1, LRRC19, TNS2, MYH13, CCR9, YIPF7, LRRTM2, FAM81B, TMEM86B, GTF3C3, LYPD5, STAB1,
CCDC175, CFAP45, SERPINB8, GPR83, TMT1B, COL5A3, ADGRD1, ANKRD53, OPRK1, ECHS1, TMEM100, B3GALT2, CYP4A11, C8orf74, FNDC1, ACOT1, IDUA, FDXACB1, OR9H1, EEF2KMT, MPZ, ZCCHC12, BAIAP3, CFAP221, GCSAM,
KCNAB3, TESK1, ALK, HIP1R, CYGB, TPTE2, SLC22A7, ACAN, SYTL4, ZNF227, RAB7B, CHRNA1, TTLL10, SLC30A10, GGA1, NLRP5, HEATR9, GUCY2F, TMEM171, CPT1B, TRMT5, FBXO48, NRGN, INA, NGFR,
NR2C1, GHRL, IMMP1L, TMPRSS3, KLHL35, CXorf65, BATF2, DYNLT1, PPEF1, TRPM1, ZNF619, CNRIP1, HTATSF1, EFCC1, KCNMB4, CAPN14, TMPRSS11D, GOLGA8K, LIPJ, AIFM3, VSIG10L2, TAF1B, SULT1A3, TRPV4, FBXL22,
LRRC56, ENPP6, RS1, CRIP2, MT4, POTEG, DLX4, CPHXL2, ALX4, SLC68A1, IL10RA, HES4, MGRN1, SLC6A18, TAS2R30, DNMT3B, ATP10D, ARHGAP24, CSNK2A3, TREM2, DPP8, FCHSD1, UNC93A, NKD2, PTCRA,
EIF4E1B, SLC67A1, RTP3, FAM3D, RNF5, SVOP, PGBD4, LRRC61, TMIGD3, ADRA1A, CCDC62, INTS5, CLP1, FCN3, TMEM215, AQP4, HSD3B7, PTGIR, MYL11, PCDHB9, SLC10A7, CXCL16, CCL25, CPED1, CLDN34,
PCDH9, ODAD4, RGPD6, METRNL, DYDC1, PAX7, IAPP, CD300A, COL6A3, ROPN1L, CYP2C18, ASTE1, CFAP126, TBCEL, RXFP1, C2CD4D, TFE3, MRPL53, CALB2, CNTN5, ZNF222, USP50, STYK1, LAG3, NAPSA,
ARHGAP17, LIN28A, SAPCD1, CRIP1, PPP1R3A, FBP2, ARHGEF7, SGCG, APOL4, ENTPD4, GNRH1, CCNI2, CYP4Z1, CRTAC1, TBX22, ITGBL1, TM9SF3, OR51M1, PAGE4, CDK4, CHSY1, TNR, AGR2, GPR78, JSRP1
